Experiment: RELA
Organism: Homo sapiens
Source: ChEA3 benchmark signatures
Content: genes that change after knockdown of a transcription factor in a lymphoblastoid line

Genes (600):
ATOSB, GPR137B, CCR10, POU5F1B, TP53INP2, SLC35D2, DRC9, ZNF883, MAP7D1, BMP6, LMCD1, TM2D3, SPATS2L, CXCL8, HNRNPA0, ARRDC3, INSIG1, STX1A, CCR7, EGFEM1P, AIF1, XPC, PHLPP2, ACTA2, NUP50,
ZFHX3, NEURL3, UBE3B, PPP3R1, KLF11, PRKAG2, AGAP1, ING4, ARL8B, LMOD3, B9D1, DHX34, DPYSL4, KDM3A, LPIN1, CFD, SAT2, SPRY1, MAP7D2, VIPR1, GPI, RBPMS2, SLC9A7, RAB23, CTBP2,
MCM2, BHLHE40, SLC43A3, SPAG6, KIF1C, STX18, GPR153, DYNLL1, CD2AP, TMEM107, GNA15, NOD2, PLOD2, ZNF827, STK26, BCAT1, PHLDB2, NPTN, ACKR1, S100A4, ATXN1L, USP46, PMM1, LRRC1, TUBB2B,
CHST7, PRKCI, RGCC, CDC42EP5, SLC43A2, RMI2, GRK6, PRKX, VPS25, TRIM24, AKAP19, EEF1A2, ORC4, ZCRB1, PICK1, TMTC2, COPS6, FGF18, TGM2, PHAX, RIGI, SAC3D1, ITGB2, PDSS1, IRF5,
TNFRSF4, PIEZO2, EPOP, TRIM47, KCNMA1, GFOD2, BLK, FAM216A, UNC13D, NSF, ILDR1, MT1A, TMEM59L, SLC44A1, MARF1, OSER1, CENPBD2P, CNOT11, STARD5, AKAP13, LCOR, FGF11, ZNF431, PDXDC1, CPTP,
MYADM, GJB2, ANAPC13, TM7SF2, ITGA5, HK1, LYSMD2, FSCN1, CT45A5, WDR83OS, APAF1, PIK3R6, CTTNBP2NL, SLC25A13, SCAND1, COA3, ZNF611, REM1, ARSB, RERE, MRPL17, CLDN12, BMF, IL23R, TMEM120A,
HERPUD1, KMT5C, DHX32, RIMKLA, GALNT18, KDM2B, PPP6R1, ZSCAN2, CRTC3, TRMT61A, C6orf58, ALDOA, ACER3, CRKL, STK24, NDUFA6, RFLNB, CA2, PAPSS2, RGS14, ZNF84, RBCK1, PITPNM1, BRIX1, SAT1,
RLF, PPIL3, SLC25A43, RELA, SCD, EIF4G2, DDR2, WDR91, CAMK1, ALDOC, IL32, ICAM1, PCTP, ANKRD37, FAM167A, PACS1, LETM1, TNFSF14, PXK, LOC100506548, DPY30, TNFRSF10D, GUCY1A1, PDLIM1, IFI27,
CERS6, ANKRD19P, CUL1, ZNF680, WNT10A, POGLUT1, CALHM6, NUBPL, ZC3H8, SGSM2, COPS4, SLC37A4, ADAM8, TMX3, TMUB2, SAMD9, PTPRG, RAD54B, UHRF2, LINS1, ANKLE2, NRP1, PRKAA1, CDK19, SLC44A2,
LRRC26, LDC1P, DLK2, SCARB2, ZNF329, ASB9, PEX11A, RAD51C, ISG15, ANKRD22, CAVIN3, BAG4, ABCD3, DLGAP4, ODC1, DCTN2, IFFO1, TMEM45A, NAAA, CEP78, ADM, CXCL9, RELB, TM2D2, RNF4,
UST, LYSMD1, TMEM143, NINJ1, GNG5, AP1B1, FAM76B, MGAT3, LRP8, CCND1, MKNK2, GSTO2, MXD4, DDIT4, ZNF436, TGFBR3, PPT2, CD86, TP53INP1, HNRNPC, LRRC8D, NCDN, SPTLC1, ATM, ANG,
DNAJB4, SORBS3, LRRC57, MPC1, CCND3, IGBP1, POLR2H, DMAC1, FCRL2, GBP2, GUCY1B1, SLC44A4, LRP10, C5AR1, ATG5, GEMIN2, XPA, VKORC1, TPI1, CCT6A, PAFAH1B1, TNF, PPME1, IL21R, PLBD1,
SERF2, HSPH1, NAA38, POFUT4, FCSK, EIF4E2, TCL1A, PLCB2, ZNF296, CD79B, RRN3, MIR599, CLBA1, ANKRD13C-DT, MIR155HG, CCDC28B, GATM, IL27RA, CYTH1, NSFL1C, CD99L2, AIFM2, MAP3K4, ALOX5AP, SLC16A3,
APRT, PLEC, ITIH1, CD68, MSRB1, MCM6, LTV1, RAB11FIP2, DCP1A, MX2, STC2, TADA2A, DNAJB9, SDC4, MPI, LINC02245, UNQ6494, FAM3A, TRABD2A, GDF15, CEACAM1, CMBL, TCFL5, TAGLN3, INPPL1,
CPA4, LTA, UBOX5, CARD9, GSTK1, KLF10, YTHDC2, HILPDA, BIRC3, PINK1, PRXL2C, STING1, NPL, MMP7, PRDM8, AQP9, SUMO3, PMAIP1, TIGD6, TRAPPC1, DPYSL2, MARCHF6, EIF4E3, HIVEP1, CCL5,
CXCR5, CD81, NICOL1, ZBTB25, IFNGR2, SPAG4, TOMM70, SLC7A7, CLEC16A, ZNF2, VCAM1, VGLL4, ZG16B, PSMG1, RYK, ATP8B4, SEPTIN1, NKG7, TLCD3A, JMJD4, ICAM3, HPRT1, TNFRSF18, GCHFR, ZCWPW1,
MIR106A, RXRA, ZNF22, PIGA, TPRG1, CD1C, C6orf136, VAV1, ZNF80, PLOD1, CD70, TNFRSF9, TRMT1L, TMEM91, PFKP, ZNF414, CNOT6, TYMSOS, IFIT3, GRM8, PTP4A2, FAH, SELENOW, MTLN, PFKFB4,
PEA15, PIH1D1, UVRAG, UPB1, RNF157, MOB3B, TNFRSF11B, MVK, TMEM100, PFKFB3, ATXN7L3, ALKBH5, ZC3H3, CDKL3, LY6E, VAMP2, SPATS2, HDHD5, EMC8, GIMAP6, DHODH, ATP6V1E2, TLE6, CXCR4, IFNA2,
VPS36, KCNK1, CRYL1, TNIP3, TLN1, TM2D1, ZNF282, RAP1GDS1, ALAD, MCM7, CYREN, RAB20, PTCH1, EP400, HIC2, TSPAN10, ZW10, PAM, RELT, LARS1, PIM1, SLFN11, PDK3, KRI1, MIB1,
IGSF3, TTYH2, CD83, MARCKSL1, VAMP3, CLEC4A, SRC, ACOX1, CRADD, LYLDT1, CORO2A, LONP2, CSTB, HMBS, TMOD1, FAM193B, ENTHD1, PDE6G, APOL2, H2AC8, SPSB2, SKP2, MGAT1, TRIM6, GPR137,
PLPP3, ACIN1, FAM110A, PPM1F, TRA2B, EGLN1, PIK3AP1, ITM2C, PITX1, P2RY12, ZFYVE26, RFC3, MORF4L2, AMMECR1L, OGFOD1, ARL2, MAPK13, SLC25A12, ZYX, FEZ1, SLC68A1, SLC30A7, GNA13, ZNF395, HLA-DPA1,
FAM117B, LAT2, DCLRE1A, SERPINA1, ALDH9A1, TYMS, IRF3, SLC2A1, PIP5K1C, CHRNA5, TIGAR, UQCC1, FAAH2, CDH16, PGM1, EXT2, LAG3, STAC3, LCP2, GRK5, LRRC31, CCL17, SHF, EOMES, ETFB,
SPRED2, STAT5A, TNFAIP3, ZNF319, SH2B2, STK38L, PRKCE, FLAD1, KMO, PLEKHF1, MPV17, PSTK, SMAP1, ANKZF1, SLC25A28, OXSR1, SLC8A3, FSTL3, XRCC6, GPCPD1, ARFGAP2, MED30, USP24, LGMN, KATNIP,
NEO1, MAD2L1BP, ELMO1, IKZF2, DLG4, GALK2, SLC5A6, VPS4A, SULT6B1, ERLIN2, NGRN, SIT1, GALNT1, SLC25A29, FAM20B, INTS15, NEDD9, RGS16, BLM, WSB1, VEGFA, ZBED5, POF1B, RNASET2, C15orf61
